Organism: Homo sapiens
Source: Enrichr library Drug Perturbations from GEO
Set type: genes differentially expressed after treatment with a drug or compound
Resource: http://www.ncbi.nlm.nih.gov/geo/

Up-regulated or higher (232):
FOS, CAV1, NPY, RPL37, PEA15, GJA1, FUCA1, MTCH1, HLA-A, RRM2, PMAIP1, DENND10, TMSB10, BLCAP, COX7B, ATP1A1, PSMA6, FCGRT, HDLBP, RPS15, HGS, GPNMB, H3P6, MMP1, PRNP,
GBA1LP, ARL6IP1, AKR1B1, ITM2B, WASHC2A, PTTG1IP, CXCL8, TAX1BP3, POLR2L, PKD1P1, MYL6, LITAF, UQCRC1, GNG11, IGFBP4, TCEAL9, TUBB6, ALDH2, NOP53, ANXA2, SERPINE2, CKB, HUWE1, MAFB, THY1,
GUSB, TSHZ1, RPS2, RPS12, VIM, ITM2A, SARAF, MOAP1, CXCR4, TIMP1, CENPU, MYL12B, RPL17, RPS23, TUBB3, DLK1, IER3, NR0B1, WASHC2C, ACTG1, RAB13, RTN3, GSTP1, FN1, EEF1B2,
NIBAN1, TPT1, TIMP3, RPLP1, PKIG, ARMCX6, ZNF106, RPL30, RPL41, NELL2, CEBPB, SDCBP, DDAH1, RPS18, RPS17, RPS4X, LY96, LOC399491, HEXB, FTH1P5, TUBA1C, RGL1, DAPK1, EEF1A1, TSPAN13,
MLLT11, H3-3A, ANXA1, RPL9, RPS20, DNAJC12, RCN1, SGK1, TNFAIP6, HADHB, UPP1, TRIB1, UFD1, H2BC5, RPS3A, AKAP12, HCLS1, ITM2C, EFHD2, BTG1, TMSB4X, UQCRH, MKNK2, CRA, GADD45A,
CD63, ASNS, CSRP2, RPLP0, SERPINB7, TUBA1A, RPS28, SMG1P2, STEAP1, ARHGAP17, ECM1, SMAGP, MT1X, TAGLN2, GAPDH, VAT1, RPS27, CES1, FTH1, DGKD, CLTA, ATP1B3, IGFBP2, ACTB, SNX7,
TUBA1B, KDM3A, PHGDH, IDH2, RPL34, RRAGC, DTL, CHST6, MGST3, S100P, ERP29, COX6B1, ARMCX3, RPS24, COCH, GLYR1, UBA52, EIF4EBP1, S100A11, YPEL5, UBC, CUTA, SERPINF1, RPL4, ITGB2,
RPL23A, EEF2, B2M, CNP, CDKN1A, DKK2, LDHB, COL21A1, PAM, DYNC1I2, PPIA, RPL11, RPL28, MMP2, MMP3, GRP, OAT, RPL39, NPC2, MT2A, MSX1, NPIPA1, SSR4, COL4A2, RPL32,
TBC1D9, CD99, LBH, RPL12, UCHL1, TGFBI, UBA1, RND3, UTS2, KRT18, ZNF280A, FAU, MAGED4B, RPL24, CARS1, CALM1, RPL21, SPARC, FTL, ATP6V0D1, RPS19, ACTA2, SLC5A6, CRLF1, H2BC12,
GNAS, RPL27A, SLC7A5, H2AC6, MEST, EIF3L, CFL1

Down-regulated or lower (368):
ABCE1, ACAT1, ACAT2, ADH5, ADSL, AGPAT5, AHCY, AHSA1, AKR1A1, ALDH18A1, ALG8, ANP32A, ANP32B, ANP32E, AP2S1, APIP, ASNSD1, ASPM, ATF4, ATIC, ATP5MC3, ATP5MJ, BAG2, BZW1, C19orf53,
C1QBP, CACYBP, CAPRIN1, CBX1, CCNB1, CCNC, CCNJ, CCT2, CCT3, CCT4, CCT5, CCT6A, CCT7, CDC20, CHCHD2, CHORDC1, CKAP5, CLTC, CNN3, CNOT7, COL1A2, COMMD8, CRYZ, CSE1L, CSTB,
CTCF, CYC1, CYCS, CYP51A1, DARS1, DCP2, DDX1, DDX18, DDX21, DDX39A, DDX46, DDX47, DHX15, DKC1, DLD, DLGAP5, DNAJA1, DNAJC24, DNAJC25-GNG10, DUT, EBNA1BP2, ECHDC1, EIF1, EIF2S3, EIF3E,
EIF3G, EIF3I, EIF4A1, ELAVL1, EMG1, ERH, ESD, ETFA, FADS1, FDFT1, FKBP4, FUS, GABARAPL2, GCSH, GDI2, GINS1, GINS2, GMPS, GNB1, GNPAT, GPI, GSTA4, GTF2A2, H3-3B, H4C3,
HEATR1, HIRA, HMGB1, HMGN1, HMGN2, HMGN3, HNRNPA0, HNRNPA2B1, HNRNPA3, HNRNPAB, HNRNPC, HNRNPDL, HNRNPH1, HNRNPK, HNRNPR, HNRNPU, HPRT1, HSD17B4, HSP90AB1, HSPA1A, HSPA4, HSPA8, HSPA9, HSPD1, HSPE1,
HSPH1, ID1, IDH1, IDI1, IER2, ILF2, IMMT, IMP3, IMP4, IMPDH2, IPO7, IRAK1BP1, ITGB3BP, LAP3, LDHA, LIN28A, LSM6, LSM7, MAD2L1, MAIP1, MAK16, MAPK6, MARCKS, MAT2B, MATR3,
MCM7, MDH2, MLH1, MMADHC, MORF4L1, MRPL15, MRPL18, MRPL19, MRPL23, MRPL3, MRPL39, MRPL42, MRPL48, MRPL58, MRPL9, MRPS22, MRPS27, MRPS35, MRTO4, MSMO1, MTIF2, MYC, NAE1, NAT10, NCBP2,
NDUFA9, NDUFAB1, NDUFB3, NDUFB4, NDUFB6, NDUFS2, NDUFV2, NHP2, NIPA2, NME1, NOL11, NR2F2, NSA2, NUCKS1, NUCLEOLIN, NUDT11, NUP37, NUP88, NUTF2, ODC1, OLFML3, P4HB, PAK1IP1, PBK, PCBP1,
PCCB, PDCD6IP, PDHA1, PDHB, PDHX, PDIA3, PDIA6, PFAS, PFN2, PGD, PHB2, PLK1, PNRC2, POGK, POLR2G, POLR3K, PPA1, PPA2, PPIB, PPID, PPP1CC, PPP1R14B, PPP1R8, PPT1, PRC1,
PRDX3, PRKRA, PRMT1, PRMT5, PRPS1, PSAT1, PSMA1, PSMA2, PSMA3, PSMA4, PSMA5, PSMB1, PSMB3, PSMB7, PSMC1, PSMC2, PSMC3, PSMC4, PSMC5, PSMC6, PSMD1, PSMD10, PSMD12, PSMD14, PSMD6,
PSMD7, PSMG2, PTBP1, PTGES3, PTMA, RAB1A, RAB6C, RACGAP1, RAD23B, RAN, RARS1, RBM39, RBMX, RCC1, RGS2, RHOA, RNF138, RPA3, RPF1, RPL10A, RPL26L1, RPL29, RPL3, RPL36AL, RPL8,
RPS25, RPS9, RRS1, RSL24D1, RTRAF, RUVBL1, SCAF8, SCD, SCRN1, SEC61G, SEH1L, SELENOF, SELENOT, SEM1, SERP1, SERPINH1, SFPQ, SINHCAF, SLC25A5, SLC25A6, SMC4, SNRNP40, SNRPB, SNRPB2, SNRPD1,
SNX3, SOX11, SPCS1, SPCS2, SRI, SRM, SRPRB, SRSF1, SRSF2, SRSF3, SRSF4, SRSF9, SSB, SSR2, SSRP1, STIP1, STOML2, SUB1, SUMO2, SUPT16H, SYNCRIP, TCERG1, TFRC, TIMCC, TIMM10,
TIMM23, TIPIN, TKT, TMED2, TMEM123, TMEM126B, TMEM258, TMSB15A, TMX2, TOMM20, TOMM22, TOMM7, TOMM70, TOP1, TPX2, TRA2B, TRAP1, TRMT112, TRMT5, TXNDC5, U2AF1, UBE2D3, UBE2E3, UBE2L3, UBE2N,
UBE2S, UCK2, UQCRFS1, UQCRQ, UTP11, VBP1, VCP, VDAC1, WDR12, WDR3, WDR77, XPOT, XRCC5, YWHAZ, ZC3H15, ZMPSTE24, ZNF146, ZNF207

Set: cytarabine, EC50, 3 d 6253 human GSE6930 sample 3374
Study: GSE6930
